# BD-38-QC39_1uM

Organism: Homo sapiens
Source: Harmonizome dataset NIBR DRUG-seq U2OS MoA Box Gene Expression Profiles
Set type: drug perturbation
Association: gene-drug perturbation associations by differential expression of gene following drug perturbation
Measurement: gene expression by RNA-seq

Dose=1uM, Chelerythrine, Apoptosis Inducers;Protein Kinase C (PKC) Inhibitors;Rho GTPase Inhibitors;Bcl-xl Inhibitors;P2X7 Receptor Antagonists targeting BCL2L1, P2RX7 (Novartis, 2703)

Increased expression (28):
- RPLP2 (ribosomal protein lateral stalk subunit P2)
- POLR2L (RNA polymerase II, I and III subunit L)
- FAU (FAU ubiquitin like and ribosomal protein S30 fusion)
- RPLP1 (ribosomal protein lateral stalk subunit P1)
- PSMB6 (proteasome 20S subunit beta 6)
- UBA52 (ubiquitin A-52 residue ribosomal protein fusion product 1)
- RPLP0 (ribosomal protein lateral stalk subunit P0)
- RNF181 (ring finger protein 181)
- RPL37 (ribosomal protein L37)
- ROMO1 (reactive oxygen species modulator 1)
- UBL5 (ubiquitin like 5)
- RPS21 (ribosomal protein S21)
- RPS27 (ribosomal protein S27)
- RPL37A (ribosomal protein L37a)
- TMEM258 (transmembrane protein 258)
- S100A6 (S100 calcium binding protein A6)
- RPL38 (ribosomal protein L38)
- RPS9 (ribosomal protein S9)
- RPS15 (ribosomal protein S15)
- SNRPD2 (small nuclear ribonucleoprotein D2 polypeptide)
- UQCRQ (ubiquinol-cytochrome c reductase complex III subunit VII)
- SSR4 (signal sequence receptor subunit 4)
- TMSB10 (thymosin beta 10)
- TIMM10 (translocase of inner mitochondrial membrane 10)
- ECI1 (enoyl-CoA delta isomerase 1)
- KLRC2 (killer cell lectin like receptor C2)
- MT1E (metallothionein 1E)
- NME1 (NME/NM23 nucleoside diphosphate kinase 1)

Decreased expression (5):
KPNB1, HNRNPA2B1, PPDPF, SF3B6, RBPJ

Link: https://pubchem.ncbi.nlm.nih.gov/compound/2703
